Set: Lidocaine (hydrochloride)_H4
Species: Homo sapiens
Database: Harmonizome dataset Tahoe Therapeutics Tahoe 100M Perturbation Atlas
Description: Lidocaine (hydrochloride) perturbation in H4 cell line (Tahoe Therapeutics)
Set type: drug perturbation
Association: gene-drug perturbation associations by differential expression of gene following drug perturbation
Measurement: gene expression by RNA-seq

Increased expression (100):
- COL6A3 (collagen type VI alpha 3 chain)
- GAPDH (glyceraldehyde-3-phosphate dehydrogenase)
- TRIO (trio Rho guanine nucleotide exchange factor)
- KYNU (kynureninase)
- LOC112694756 (uncharaterized LOC112694756)
- PLEC (plectin)
- PLOD2 (procollagen-lysine,2-oxoglutarate 5-dioxygenase 2)
- LOX (lysyl oxidase)
- ZC3HAV1 (zinc finger CCCH-type containing, antiviral 1)
- FNDC3B (fibronectin type III domain containing 3B)
- ANKRD11 (ankyrin repeat domain 11)
- COL5A1 (collagen type V alpha 1 chain)
- NAV2 (neuron navigator 2)
- H1-4 (H1.4 linker histone, cluster member)
- HSP90AB1 (heat shock protein 90 alpha family class B member 1)
- GRB10 (growth factor receptor bound protein 10)
- FLNA (filamin A)
- SIPA1L1 (signal induced proliferation associated 1 like 1)
- NLGN1 (neuroligin 1)
- CD44 (CD44 molecule (IN blood group))
- SQSTM1 (sequestosome 1)
- SDK1 (sidekick cell adhesion molecule 1)
- TRA2A (transformer 2 alpha homolog)
- APP (amyloid beta precursor protein)
- PPIA (peptidylprolyl isomerase A)
- FN1 (fibronectin 1)
- TNS3 (tensin 3)
- HNRNPA2B1 (heterogeneous nuclear ribonucleoprotein A2/B1)
- DST (dystonin)
- AKAP12 (A-kinase anchoring protein 12)
- ASPH (aspartate beta-hydroxylase)
- WWOX (WW domain containing oxidoreductase)
- EEF2 (eukaryotic translation elongation factor 2)
- PKM (pyruvate kinase M1/2)
- ABL2 (ABL proto-oncogene 2, non-receptor tyrosine kinase)
- ZSWIM6 (zinc finger SWIM-type containing 6)
- LDHA (lactate dehydrogenase A)
- FTL (ferritin light chain)
- NAV1 (neuron navigator 1)
- RUNX1 (RUNX family transcription factor 1)
- RPL3 (ribosomal protein L3)
- INTS6 (integrator complex subunit 6)
- APLP2 (amyloid beta precursor like protein 2)
- PDE4D (phosphodiesterase 4D)
- TPI1 (triosephosphate isomerase 1)
- MKI67 (marker of proliferation Ki-67)
- MYH9 (myosin heavy chain 9)
- RACK1 (receptor for activated C kinase 1)
- NUCKS1 (nuclear casein kinase and cyclin dependent kinase substrate 1)
- FLNB (filamin B)
- SLC38A2 (solute carrier family 38 member 2)
- SAMD4A (sterile alpha motif domain containing 4A)
- PTPRG (protein tyrosine phosphatase receptor type G)
- SEPTIN9 (septin 9)
- NAP1L1 (nucleosome assembly protein 1 like 1)
- FSTL1 (follistatin like 1)
- MYO10 (myosin X)
- TOP2A (DNA topoisomerase II alpha)
- HNRNPA1 (heterogeneous nuclear ribonucleoprotein A1)
- ECE1 (endothelin converting enzyme 1)
- SPTBN1 (spectrin beta, non-erythrocytic 1)
- ARHGAP24 (Rho GTPase activating protein 24)
- FNIP1 (folliculin interacting protein 1)
- CALN1 (calneuron 1)
- TGFBI (transforming growth factor beta induced)
- LAMC1 (laminin subunit gamma 1)
- KPNA4 (karyopherin subunit alpha 4)
- AHNAK (AHNAK nucleoprotein)
- MCL1 (MCL1 apoptosis regulator, BCL2 family member)
- HNRNPH1 (heterogeneous nuclear ribonucleoprotein H1)
- DIAPH3 (diaphanous related formin 3)
- TPT1 (tumor protein, translationally-controlled 1)
- PITPNC1 (phosphatidylinositol transfer protein cytoplasmic 1)
- H1-5 (H1.5 linker histone, cluster member)
- GFPT2 (glutamine--fructose-6-phosphate transaminase 2)
- TNIP1 (TNFAIP3 interacting protein 1)
- ANLN (anillin, actin binding protein)
- ASPM (assembly factor for spindle microtubules)
- IQGAP3 (IQ motif containing GTPase activating protein 3)
- EIF4H (eukaryotic translation initiation factor 4H)
- PTK2 (protein tyrosine kinase 2)
- SLC7A11 (solute carrier family 7 member 11)
- H1-10 (H1.10 linker histone)
- RPS4X (ribosomal protein S4 X-linked)
- PPP1R15A (protein phosphatase 1 regulatory subunit 15A)
- MAP4K4 (mitogen-activated protein kinase kinase kinase kinase 4)
- GBE1 (1,4-alpha-glucan branching enzyme 1)
- PRKDC (protein kinase, DNA-activated, catalytic subunit)
- TBC1D8 (TBC1 domain family member 8)
- RPLP0 (ribosomal protein lateral stalk subunit P0)
- HIP1 (huntingtin interacting protein 1)
- RPS3 (ribosomal protein S3)
- MGAT5 (alpha-1,6-mannosylglycoprotein 6-beta-N-acetylglucosaminyltransferase)
- DYRK1A (dual specificity tyrosine phosphorylation regulated kinase 1A)
- NCKAP1 (NCK associated protein 1)
- C1S (complement C1s)
- NSD2 (nuclear receptor binding SET domain protein 2)
- ZC3H11A (zinc finger CCCH-type containing 11A)
- RPL23 (ribosomal protein L23)
- FBXL7 (F-box and leucine rich repeat protein 7)

Decreased expression (100):
IGFBP3, TMSB10, HSP90B1, VIM, SBF2, NDRG1, TPM4, SEMA3A, PDIA3, RPL35A, COG5, GOLGA4, IGFBP5, AKAP9, LMAN1, PHLDA1, HMGA1, TTC3, CXCL8, GOLGB1, ENO2, KCNMA1, TNNC1, EIF2AK1, COPB1,
SEMA5A, GOSR1, ATP13A3, UBE2R2, BBS9, DGKD, MON2, ANTXR2, GORASP2, CALD1, P4HB, RARS1, MBD5, PCNX4, NUCB2, SLC33A1, SCFD2, FAM114A1, FAF2, TMEM158, PPP2R3A, CADM1, ATM, SMARCAD1, GCC2,
S100A6, MAP1B, LRRC49, ZNF652, FTH1, IL7R, RAB1A, ETS1, DCAF10, KLF7, GNAS, ACBD3, SMC5, WWTR1, BTBD10, GOLGA2, RPTOR, TMEM263, BIRC6, MYSM1, GARS1, PRRC2C, MMP12, TMSB4X, TMEM39A,
ATN1, ERLEC1, HLA-B, SEPTIN7, USP47, CCT6A, N4BP2L2, ZNF432, SRP54, ARPC2, WASF2, BACE2, SLC41A2, PDIA5, CLMP, MYO9A, INSIG2, SUPT3H, P4HA1, CIRSR, HM13, ANKUB1, TCF12, ADAMTS6, IFI16
